Organism: Homo sapiens
Source: Harmonizome dataset Tahoe Therapeutics Tahoe 100M Perturbation Atlas
Set type: drug perturbation
Association: gene-drug perturbation associations by differential expression of gene following drug perturbation
Measurement: gene expression by RNA-seq

Increased expression (100):
HLA-B ERRFI1 TMSB4X ARHGAP5 KPNB1 TRIM56 SEMA3A EIF2AK2 HNRNPU SERPINE1 VIM SCD ANXA1 APP GPRC5A HOMER1 EZR STAT1 EREG TPT1 MT1E SLC38A1 NPEPPS HLA-E IFIH1
CAMTA1 RIGI RAB7A ZMYND8 WARS1 PRRC2C IQGAP1 NR2F1 LARP1 BCAR3 ZNFX1 CDK12 ARL4C RSL1D1 FTH1 PAFAH1B1 RPL37 CAVIN1 ZDHHC14 ANKHD1 NFAT5 RPLP1 WWTR1 TEX10 ATF3
KHDRBS1 B2M NT5DC3 VEGFC SLC25A36 TPM4 SIPA1L3 PTPRF NFE2L2 GPATCH2 TNFRSF10B MXI1 CALU CEP250 RLF OSBPL8 SFTPA2 DFFA SGK1 CAPRIN2 CDC27 CFLAR CUL1 WWC2 IGF2BP2
PRKAG2 BIRC3 DOP1B EIF3M RPL38 FN1 ZNF395 MINDY2 MDN1 CHD9 RPLP0 RPS25 BICD1 RPL7L1 IARS1 RCAN1 PRKDC RPL27A PITPNA PARP14 ZFR ROCK2 G3BP1 KLF6 ZC3H18

Decreased expression (100):
- GBE1 (1,4-alpha-glucan branching enzyme 1)
- TMSB10 (thymosin beta 10)
- RAD51B (RAD51 paralog B)
- MT2A (metallothionein 2A)
- NEK10 (NIMA related kinase 10)
- ERO1A (endoplasmic reticulum oxidoreductase 1 alpha)
- HSP90AB1 (heat shock protein 90 alpha family class B member 1)
- IL1RAPL1 (interleukin 1 receptor accessory protein like 1)
- PRELID2 (PRELI domain containing 2)
- DPH6 (diphthamine biosynthesis 6)
- TP63 (tumor protein p63)
- SRGAP1 (SLIT-ROBO Rho GTPase activating protein 1)
- RPL23 (ribosomal protein L23)
- TSC22D1 (TSC22 domain family member 1)
- SBF2 (SET binding factor 2)
- VCL (vinculin)
- SLC4A7 (solute carrier family 4 member 7)
- RCOR1 (REST corepressor 1)
- GNGT1 (G protein subunit gamma transducin 1)
- EGR1 (early growth response 1)
- UACA (uveal autoantigen with coiled-coil domains and ankyrin repeats)
- RPS12 (ribosomal protein S12)
- PHLDA1 (pleckstrin homology like domain family A member 1)
- POTEF (POTE ankyrin domain family member F)
- BIRC6 (baculoviral IAP repeat containing 6)
- CMIP (c-Maf inducing protein)
- IGF2BP3 (insulin like growth factor 2 mRNA binding protein 3)
- ZNF292 (zinc finger protein 292)
- ANKRD12 (ankyrin repeat domain 12)
- ADGRG6 (adhesion G protein-coupled receptor G6)
- AGAP1 (ArfGAP with GTPase domain, ankyrin repeat and PH domain 1)
- GCNT2 (glucosaminyl (N-acetyl) transferase 2 (I blood group))
- LPP (LIM domain containing preferred translocation partner in lipoma)
- MACF1 (microtubule actin crosslinking factor 1)
- FMNL2 (formin like 2)
- RUNX1 (RUNX family transcription factor 1)
- TAS2R14 (taste 2 receptor member 14)
- ASAP1 (ArfGAP with SH3 domain, ankyrin repeat and PH domain 1)
- ZFP36L1 (ZFP36 like 1 zinc finger CCCH-type)
- KMT2E (lysine methyltransferase 2E (inactive))
- SRPK2 (SRSF protein kinase 2)
- SMAD3 (SMAD family member 3)
- MYOF (myoferlin)
- RPL12 (ribosomal protein L12)
- CNOT1 (CCR4-NOT transcription complex subunit 1)
- ACBD6 (acyl-CoA binding domain containing 6)
- DIAPH3 (diaphanous related formin 3)
- CFAP299 (cilia and flagella associated protein 299)
- EXOC4 (exocyst complex component 4)
- MBD5 (methyl-CpG binding domain protein 5)
- ENO2 (enolase 2)
- AEBP2 (AE binding protein 2)
- ATP9B (ATPase phospholipid transporting 9B)
- ATRX (ATRX chromatin remodeler)
- HSP90B1 (heat shock protein 90 beta family member 1)
- FLNB (filamin B)
- SLCO1B3 (solute carrier organic anion transporter family member 1B3)
- DENND1A (DENN domain containing 1A)
- COMMD10 (COMM domain containing 10)
- MLLT10 (MLLT10 histone lysine methyltransferase DOT1L cofactor)
- GSK3B (glycogen synthase kinase 3 beta)
- BRWD1 (bromodomain and WD repeat domain containing 1)
- STRN3 (striatin 3)
- CD44 (CD44 molecule (IN blood group))
- PIAS2 (protein inhibitor of activated STAT 2)
- DDX60L (DExD/H-box 60 like)
- HPCAL1 (hippocalcin like 1)
- ADARB1 (adenosine deaminase RNA specific B1)
- ARB2A (ARB2 cotranscriptional regulator A)
- TBL1XR1 (TBL1X/Y related 1)
- ECE1 (endothelin converting enzyme 1)
- DIP2C (DIP2 acetate--CoA ligase C (putative))
- MAP3K2 (mitogen-activated protein kinase kinase kinase 2)
- NEDD4L (NEDD4 like E3 ubiquitin protein ligase)
- IGF1R (insulin like growth factor 1 receptor)
- PCNX4 (pecanex 4)
- USP34 (ubiquitin specific peptidase 34)
- BMERB1 (bMERB domain containing 1)
- CENPF (centromere protein F)
- PIK3C2A (phosphatidylinositol-4-phosphate 3-kinase catalytic subunit type 2 alpha)
- IMMP2L (inner mitochondrial membrane peptidase subunit 2)
- KCMF1 (potassium channel modulatory factor 1)
- POU2F1 (POU class 2 homeobox 1)
- SDCCAG8 (SHH signaling and ciliogenesis regulator SDCCAG8)
- PODXL (podocalyxin like)
- SYNE2 (spectrin repeat containing nuclear envelope protein 2)
- ERC1 (ELKS/RAB6-interacting/CAST family member 1)
- SREK1 (splicing regulatory glutamic acid and lysine rich protein 1)
- LOC112694756 (uncharaterized LOC112694756)
- CSMD3 (CUB and Sushi multiple domains 3)
- ZNF217 (zinc finger protein 217)
- PTK2 (protein tyrosine kinase 2)
- ANKRD11 (ankyrin repeat domain 11)
- SON (SON DNA and RNA binding protein)
- NF1 (neurofibromin 1)
- THSD4 (thrombospondin type 1 domain containing 4)
- ACTN4 (actinin alpha 4)
- RSRC1 (arginine and serine rich coiled-coil 1)
- SLC38A6 (solute carrier family 38 member 6)
- ITGB1 (integrin subunit beta 1)

Gene list: Temsirolimus_MIA PaCa-2
Temsirolimus perturbation in MIA PaCa-2 cell line (Tahoe Therapeutics)
